# CPC006 NCIH1836 6H-dl-pdmp-64.0

Organism: Homo sapiens
Source: Enrichr library LINCS L1000 Chem Pert
Set type: genes differentially expressed after treatment with a drug or compound
Resource: https://clue.io/

Up-regulated or higher (104):
CENPS, RETREG2, ENPP1, GAPDH, SOD2, C2CD5, HLA-DRA, PODXL, SNAPC3, LINC00472, CACNG5, RNASEH2A, SLC38A7, AAK1, COL4A3, DNMT3L, CRY2, SRC, IFT46, PRLH, ADRA2B, IL22RA1, LMO4, HGH1, CYLD,
TMEM106C, CDC14B, SGF29, PLSCR2, PPP1R14B, FAM120A, SRGN, CRTC3, HTR3A, POLR2J, CYP3A43, STXBP2, ZWILCH, EEF1D, KRT84, DBH, CYP2W1, ABHD2, PLXDC1, BCKDK, COL8A2, UCP3, MNAT1, SRPK3, WIPI1,
ASRGL1, IGFBP1, EIF4B, OGT, KLHL35, ARFIP2, SPPL2B, CDHR1, EIF3D, MAP2K3, CACNG4, MAIP1, SNCA, ITGA8, SLC29A1, SERPINB3, ARHGAP28, ALMS1, RBM15B, ADH5, REX1BD, CCT2, AKR1C2, RPL31, ZKSCAN5,
SLC38A6, TOX4, RFX1, TMEM230, SQLE, ERLIN1, LOC644450, SPINK2, IMPDH1, VAPB, RBM34, LOX, TMEM132A, POLR3F, SLC30A10, IRF7, ADRA2A, C5, CROCC, BLK, CCL25, ADAMTS8, NQO2, CTRB2, PLSCR4,
DYNC2LI1, JUN, PGGT1B, PPARG

Down-regulated or lower (80):
- ABCE1 (ATP binding cassette subfamily E member 1)
- ADA (adenosine deaminase)
- ADSL (adenylosuccinate lyase)
- AHR (aryl hydrocarbon receptor)
- AIF1 (allograft inflammatory factor 1)
- AIMP2 (aminoacyl tRNA synthetase complex interacting multifunctional protein 2)
- ALDH6A1 (aldehyde dehydrogenase 6 family member A1)
- ALDH9A1 (aldehyde dehydrogenase 9 family member A1)
- ALDOA (aldolase, fructose-bisphosphate A)
- AOX1 (aldehyde oxidase 1)
- ARHGAP25 (Rho GTPase activating protein 25)
- ART3 (ADP-ribosyltransferase 3 (inactive))
- BCS1L (BCS1 ubiquinol-cytochrome c reductase complex chaperone)
- BTBD7 (BTB domain containing 7)
- BTRC (beta-transducin repeat containing E3 ubiquitin protein ligase)
- C2orf68 (chromosome 2 open reading frame 68)
- C2orf72 (chromosome 2 open reading frame 72)
- CACTIN (cactin, spliceosome C complex subunit)
- CASKIN2 (CASK interacting protein 2)
- CCDC30 (coiled-coil domain containing 30)
- CCL8 (C-C motif chemokine ligand 8)
- CCND3 (cyclin D3)
- CCT8L2 (chaperonin containing TCP1 subunit 8 like 2)
- CD4 (CD4 molecule)
- CD84 (CD84 molecule)
- CDC42EP4 (CDC42 effector protein 4)
- CENPC (centromere protein C)
- CFH (complement factor H)
- CLCN4 (Cl-/H+ antiporter 4)
- CLEC1B (C-type lectin domain family 1 member B)
- COL4A3 (collagen type IV alpha 3 chain)
- COMMD8 (COMM domain containing 8)
- COMT (catechol-O-methyltransferase)
- COX7A2L (cytochrome c oxidase subunit 7A2 like)
- CTSE (cathepsin E)
- CXCL2 (C-X-C motif chemokine ligand 2)
- CYP2A7 (cytochrome P450 family 2 subfamily A member 7)
- DAG1 (dystroglycan 1)
- DBR1 (debranching RNA lariats 1)
- DDX52 (DExD-box helicase 52)
- DNAJB5 (DnaJ heat shock protein family (Hsp40) member B5)
- DNAJC22 (DnaJ heat shock protein family (Hsp40) member C22)
- DPM2 (dolichyl-phosphate mannosyltransferase subunit 2, regulatory)
- DSCR4 (Down syndrome critical region 4)
- EEF1D (eukaryotic translation elongation factor 1 delta)
- EFR3B (EFR3 homolog B)
- EML3 (EMAP like 3)
- FZD7 (frizzled class receptor 7)
- GABRR2 (gamma-aminobutyric acid type A receptor subunit rho2)
- GAL (galanin and GMAP prepropeptide)
- GATA3 (GATA binding protein 3)
- GSDME (gasdermin E)
- H2AC16 (H2A clustered histone 16)
- HADHA (hydroxyacyl-CoA dehydrogenase trifunctional multienzyme complex subunit alpha)
- HESX1 (HESX homeobox 1)
- HFE (homeostatic iron regulator)
- HNF4A (hepatocyte nuclear factor 4 alpha)
- HSD17B12 (hydroxysteroid 17-beta dehydrogenase 12)
- HSPG2 (heparan sulfate proteoglycan 2)
- HTR5A (5-hydroxytryptamine receptor 5A)
- IDH1 (isocitrate dehydrogenase (NADP(+)) 1)
- IFT122 (intraflagellar transport 122)
- INPP1 (inositol polyphosphate-1-phosphatase)
- ITIH4 (inter-alpha-trypsin inhibitor heavy chain 4)
- JMJD6 (jumonji domain containing 6, arginine demethylase and lysine hydroxylase)
- KRT31 (keratin 31)
- KYAT3 (kynurenine aminotransferase 3)
- MOG (myelin oligodendrocyte glycoprotein)
- MYL9 (myosin light chain 9)
- P2RY13 (purinergic receptor P2Y13)
- PLCB3 (phospholipase C beta 3)
- PRPF18 (pre-mRNA processing factor 18)
- RAB3GAP1 (RAB3 GTPase activating protein catalytic subunit 1)
- RAB3GAP2 (RAB3 GTPase activating non-catalytic protein subunit 2)
- SLC26A1 (solute carrier family 26 member 1)
- SNX27 (sorting nexin 27)
- TBX10 (T-box transcription factor 10)
- UBE2L6 (ubiquitin conjugating enzyme E2 L6)
- ZC3H7B (zinc finger CCCH-type containing 7B)
- ZNF586 (zinc finger protein 586)
